Organism: Homo sapiens
Source: Enrichr library LINCS L1000 Chem Pert
Set type: genes differentially expressed after treatment with a drug or compound
Resource: https://clue.io/

Up-regulated or higher (31):
- ALDH9A1 (aldehyde dehydrogenase 9 family member A1)
- CEP83 (centrosomal protein 83)
- CAPZB (capping actin protein of muscle Z-line subunit beta)
- SGF29 (SAGA complex associated factor 29)
- EIF4B (eukaryotic translation initiation factor 4B)
- BCR (BCR activator of RhoGEF and GTPase)
- AK2 (adenylate kinase 2)
- UTP25 (UTP25 small subunit processome component)
- MFNG (MFNG O-fucosylpeptide 3-beta-N-acetylglucosaminyltransferase)
- BET1 (Bet1 golgi vesicular membrane trafficking protein)
- PLS1 (plastin 1)
- CLEC1B (C-type lectin domain family 1 member B)
- ALDOA (aldolase, fructose-bisphosphate A)
- CCDC144A (coiled-coil domain containing 144A)
- FBXW10B (F-box and WD repeat domain containing 10B)
- DNTTIP2 (deoxynucleotidyltransferase terminal interacting protein 2)
- C5 (complement C5)
- NFKBIB (NFKB inhibitor beta)
- FMO2 (flavin containing dimethylaniline monoxygenase 2)
- AMMECR1 (AMMECR nuclear protein 1)
- BIRC2 (baculoviral IAP repeat containing 2)
- CLN8 (CLN8 transmembrane ER and ERGIC protein)
- CDHR1 (cadherin related family member 1)
- ATXN2L (ataxin 2 like)
- BHLHE40 (basic helix-loop-helix family member e40)
- ERLIN1 (ER lipid raft associated 1)
- CLN5 (CLN5 lysosomal BMP synthase)
- AMIGO2 (adhesion molecule with Ig like domain 2)
- PTK2B (protein tyrosine kinase 2 beta)
- ZNF287 (zinc finger protein 287)
- DENR (density regulated re-initiation and release factor)

Down-regulated or lower (27):
- HSPG2 (heparan sulfate proteoglycan 2)
- ACOX1 (acyl-CoA oxidase 1)
- IL12A (interleukin 12A)
- AIF1 (allograft inflammatory factor 1)
- AHCYL2 (adenosylhomocysteinase like 2)
- NOX1 (NADPH oxidase 1)
- PPP6R1 (protein phosphatase 6 regulatory subunit 1)
- HNF4A (hepatocyte nuclear factor 4 alpha)
- NRG1 (neuregulin 1)
- MPP3 (MAGUK p55 scaffold protein 3)
- ATOSB (atos homolog B)
- ADAMTS8 (ADAM metallopeptidase with thrombospondin type 1 motif 8)
- HUNK (hormonally up-regulated Neu-associated kinase)
- SYNRG (synergin gamma)
- APOE (apolipoprotein E)
- HUS1 (HUS1 checkpoint clamp component)
- NPM3 (nucleophosmin/nucleoplasmin 3)
- PRKCI (protein kinase C iota)
- SPEN (spen family transcriptional repressor)
- LPCAT4 (lysophosphatidylcholine acyltransferase 4)
- BCAR3 (BCAR3 adaptor protein, NSP family member)
- NPM1 (nucleophosmin 1)
- HMBS (hydroxymethylbilane synthase)
- BNIP3 (BCL2 interacting protein 3)
- IL1R1 (interleukin 1 receptor type 1)
- DNASE1L2 (deoxyribonuclease 1 like 2)
- BIRC5 (baculoviral IAP repeat containing 5)

Set: CPC012 PC3 6H-BRD-K89626439-10.0
